GPR84 knockdown 96h HEPG2
Homo sapiens, Enrichr library L1000 Kinase and GPCR Perturbations

Set type: genes differentially expressed after knockdown, knockout, mutation or overexpression of the named gene
Resource: https://clue.io/

Up-regulated or higher (300):
RUSC2, MAP9, GPM6A, HIGD1B, KCNC1, C8A, TIGD6, CCR2, PPP2CA, DRD2, BORA, OR2H1, PPP1R14D, PRDM11, NUDCD3, ATXN3L, BTN2A1, TRPM8, LILRB4, MMP27, ZBED4, CERNA1, HAUS2, ZNF507, VWA5A,
CCZ1B, PAIP1, DENND2D, PLCH1, TOMM70, SPTSSA, FAM76A, APAF1, KIF17, MLLT10, HCG4B, UFL1, PYGL, IFT54, PSMB9, MAGEA8, MRPS11, UBE3A, PDPR, HCRTR2, UPF2, ALPI, LINS1, ARHGEF4, LSM4,
BRAF, FLT1, PPBPP2, ESPN, ADAM18, SIRT5, PEPD, OR10J1, TDRD12, EPM2A, NAB2, GGPS1, ITGB8, TLE2, KCMF1, GNRH2, ESR1, PLAC1, XRCC6, LOC81691, IFT122, MCTP2, GTF2H3, RNF17, HTR1B,
VPS41, ODAD2, KIF25-AS1, KIF14, LOC79015, UBE2L6, HAUS5, SLC28A2, NCAM2, ZSCAN2, EPB41L4A-DT, INHBC, RHPN1-AS1, LIN37, KCNK13, RBBP9, LAMA1, NCAPH2, MOB3B, JRK, KTN1, ACOX1, FBXO34, GLRB, ITIH4,
KIF25, SMNDC1, RECQL5, TRMT61A, KIR2DL4, PAX2, WSCD1, LAMB4, ZNF549, PLAAT2, ZNF362, KIF23, NLRP3, USP29, CRIM1, TAS2R3, ANGEL2, HSPA1L, KCNQ2, FHL1, NOX1, TEP1, ATP2B2, IKBKB, ZNF780B,
HERC4, SCN8A, CCDC15, TMSB4Y, MBTD1, GRK3, SERPINB8, ATF7, PRMT8, ART4, CYP2D6, FAM20B, GJA8, ADAM5, APOC4, EIF5, ZNF468, SAMSN1, GINS4, RPA4, CCDC87, AP1M2, MAGIX, CUL4A, TMEM39B,
DUSP21, VPS50, TSEN2, AHSA1, C5AR2, ZNF143, PCDHB6, BPTF, TEX11, SLC14A2, CNOT4, PAX1, GGTLC1, KCNK10, TAF11, OPHN1, PCDH11Y, ENTREP2, GATA2, AFG2B, ADH7, SEMA6D, AMELX, WNT3, APOE,
GPR15, ZNF215, FLJ11292, PSMD5, ABCB4, SLC25A14, MAGEA4, BAG4, SLC8A1, CDADC1, SERPINF2, PDYN, DTNA, GAD2, ASF1B, ADCYAP1, CSNK1E, KCNA1, VRTN, ANGPTL4, PHC3, PRPF40A, USP39, NPY6RP, MTMR8,
F2RL3, SH3BP5, IFNA4, FN3K, ZNF34, FAM90A1, DCAF1, MTHFD2, RPL6, SNORA21, GABRD, LGMN, ADRB3, LOC339290, CHST5, ALX4, MTRF1L, G6PC2, PRR34, SMC5, OPN1SW, ZBTB22, TUBB7P, NPR2, RPS6KA6,
KLK15, SUGP1, SIPA1L1, MAPK11, CD1E, PTPRF, CTNND2, CMKLR1, LOC100507619, TCTN1, KIF21B, GJD2, PPARA, POU4F3, LILRA4, SMARCA2, PDE6B, CHRM5, SEC14L5, NUP153, RRAGB, PLEKHM1, TMEM243, FGD2, ATG7,
IFNA1, PMS2P2, DYM, LGALS13, NECAB2, XIST, ZBTB44, KCTD14, TEX13B, ATP2B3, PVT1, OR1G1, CR2, ENTPD5, NEUROG1, FSHR, GPX5, TSPY1, KCNAB3, RADX, SEPTIN10, PCNX1, FOXA1, CHRM4, LOC100093698,
POLR1E, C3orf52, WT1-AS, CDK17, DSN1, SPTBN5, SPHK2, PPP1R13B, PRPF4, CXCL2, SIRT4, CBX2, FLOT1, SLC6A12, ATP6V1C1, HOXA11, RFXANK, ZNF264, CLMN, PKP2, ADCY9, WNK1, SLC22A13, GUCY1A2, PARP8

Down-regulated or lower (300):
ABCC3, ACADVL, ACTR5, AFAP1, ALKBH4, ALOX12B, ANAPC13, ANKS1B, AP1G2, APBA1, APPL1, ARF4, ARHGEF1, ARHGEF11, ARHGEF15, ARHGEF16, ARHGEF5, ARMCX5, ARPP19, ATMIN, ATP1B1, ATP6V1B2, ATXN7L1, BAD, BAIAP2L2,
BARX2, BMP4, BORCS8, BRF1, CABIN1, CACNG4, CACNG5, CASC3, CASKIN2, CASR, CCDC33, CCDC81, CCND3, CDA, CDC23, CDC42EP2, CDKN2A, CEACAM21, CHST2, CLDN6, CLDN9, CLTC, CNP, COQ8A, COX10,
CPLX2, CRYZ, CTNS, CYB561D2, CYP2U1, CYP2W1, DAG1, DCAF7, DCTD, DCTN2, DDB2, DDX54, DEXI, DKK4, DNA2, DPF3, DSC3, DUS4L, DUSP7, DUX1, DYRK1B, E2F6, ECHDC1, EDEM1, EFEMP2,
EGFR, EPB42, ERICH1, ERMP1, ETFB, FAM53B, FBXO7, FGF3, FHL3, FOXN1, FOXP3, FSTL3, FUT5, FXR2, GAB1, GCHFR, GEMIN4, GNA11, GNG13, GNS, GOSR2, GP5, GPR25, GPR35, GRIK5,
GRN, H2BC12, H2BC13, HDAC1, HERC3, HIGD1A, HOXC13, HSD17B10, IBA57, ICAM1, IDH3B, IFT46, IGFALS, IGSF9B, IHH, IK, IL9, INO80B, INSL4, IP6K1, IQCB1, IQCE, IST1, ITPR3, JPT2,
KARS1, KAT6A, KAT6B, KCNC2, KCNE2, KCNH1, KCNK7, KCNN1, KCTD2, KDM4C, KDM5B, KIF24, KLHDC2, KRT23, KRT33B, LBR, LCAT, LDLRAP1, LFNG, LHX5, LINC00474, LMX1B, LOC730227, LRRTM2, LY6G6C,
MALT1, MAP2K2, MAP6D1, MAPK8IP3, MAPRE2, MAZ, MCOLN1, MED16, MED22, MEPCE, MICA, MID1IP1, MLEC, MOS, MPZL2, MRE11, MSRA, MYCN, MYO1E, NAA38, NADK, NCOR2, NDOR1, NEUROG3, NHEJ1,
NOL6, NOL9, NPAS2, NPPA, NRP2, NRXN2, NUBP2, NUDT13, NUDT18, OBSCN, PACS2, PBRM1, PCDHB1, PCNA, PDE8A, PFDN1, PHF20, PHLDA3, PIN1P1, PLCB4, PLEKHA4, POLR3D, PPP4R1, PPP6R1, PROSER1,
PRSS50, PRSS53, PSMC2, PSME3, PSMG2, PTGES2, PURG, PYCR1, R3HCC1, RAB4A, RAE1, RAG2, RANBP3, RARB, RASA1, RCE1, RGS6, RHAG, RHOV, RIN2, RNASEL, ROBO4, RPL39, RPN1, RPS12,
RPS15A, RPS26, RPS3, RPS6, RTEL1, RWDD2A, S100A12, SCGB2A1, SCP2, SDF4, SEC24C, SEL1L, SETD1A, SETD2, SF3A3, SF3B3, SIGLEC15, SLC16A5, SLC17A9, SLC19A4P, SLC29A3, SLC61A1, SLC7A5, SLC9A1, SND1,
SPAST, SPCS3, SQSTM1, STK24, STK25, STMN1, SZT2, TAOK2, TAPBP, TBC1D19, TBPL1, TCF15, TCL1B, TCL6, TIMM17B, TIMM9, TLE6, TMEM106B, TMEM109, TMEM177, TMEM33, TMEM50A, TNFRSF10C, TOM1, TPI1,
TPRA1, TRAF2, TREX2, TRPC4AP, TTF1, TUFM, TYROBP, UBTF, UCKL1, UIMC1, UPF3B, USF2, USP19, USP6NL, WDTC1, ZBTB24, ZBTB7B, ZDHHC18, ZER1, ZFP64, ZFX, ZNF205-AS1, ZNF276, ZNF282, ZNF768
